Organism: Homo sapiens
Source: Harmonizome dataset DeepCoverMOA Drug Mechanisms of Action
Set type: drug perturbation
Association: gene-small molecule associations by differential expression of gene following small molecule perturbation
Measurement: protein expression by mass spectrometry

High expression (98):
- CCDC18 (coiled-coil domain containing 18)
- UBN1 (ubinuclein 1)
- ABCA13 (ATP binding cassette subfamily A member 13)
- ENO1 (enolase 1)
- DES (desmin)
- BOLA1 (bolA family member 1)
- NDUFAB1 (NADH:ubiquinone oxidoreductase subunit AB1)
- KCTD17 (potassium channel tetramerization domain containing 17)
- RPE (ribulose-5-phosphate-3-epimerase)
- ZFP90 (ZFP90 zinc finger protein)
- PTMA (prothymosin alpha)
- MXRA7 (matrix remodeling associated 7)
- ARHGEF37 (Rho guanine nucleotide exchange factor 37)
- COX10 (cytochrome c oxidase assembly factor heme A:farnesyltransferase COX10)
- TTLL4 (tubulin tyrosine ligase like 4)
- MCFD2 (multiple coagulation factor deficiency 2, ER cargo receptor complex subunit)
- UQCRH (ubiquinol-cytochrome c reductase hinge protein)
- MRNIP (MRN complex interacting protein)
- ZNF280B (zinc finger protein 280B)
- MYL6 (myosin light chain 6)
- TNNC2 (troponin C2, fast skeletal type)
- SYAP1 (synapse associated protein 1)
- PPP1R2B (PPP1R2 family member B)
- PAFAH1B2 (platelet activating factor acetylhydrolase 1b catalytic subunit 2)
- IFT38 (intraflagellar transport 38)
- UBQLN1 (ubiquilin 1)
- ESCO1 (establishment of sister chromatid cohesion N-acetyltransferase 1)
- CALM2 (calmodulin 2)
- BRF2 (BRF2 general transcription factor IIIB subunit)
- GCSH (glycine cleavage system protein H)
- CLTA (clathrin light chain A)
- GON7 (GON7 subunit of KEOPS complex)
- CSTF2 (cleavage stimulation factor subunit 2)
- LRRC7 (leucine rich repeat containing 7)
- CCNQ (cyclin Q)
- PARD6G (par-6 family cell polarity regulator gamma)
- SNX15 (sorting nexin 15)
- UBQLN2 (ubiquilin 2)
- MNT (MAX network transcriptional repressor)
- LIN7A (lin-7 cell polarity scaffold A)
- RPLP2 (ribosomal protein lateral stalk subunit P2)
- NFE2L1 (NFE2 like bZIP transcription factor 1)
- SPIRE1 (spire type actin nucleation factor 1)
- BICRA (BRD4 interacting chromatin remodeling complex associated protein)
- CIB1 (calcium and integrin binding 1)
- PACS2 (phosphofurin acidic cluster sorting protein 2)
- MRFAP1 (Morf4 family associated protein 1)
- ZNF428 (zinc finger protein 428)
- DCTPP1 (dCTP pyrophosphatase 1)
- TOR1AIP2 (torsin 1A interacting protein 2)
- CHCHD4 (coiled-coil-helix-coiled-coil-helix domain containing 4)
- CC2D2A (coiled-coil and C2 domain containing 2A)
- DPY30 (dpy-30 histone methyltransferase complex regulatory subunit)
- S100A14 (S100 calcium binding protein A14)
- UBAP1 (ubiquitin associated protein 1)
- GEMIN6 (gem nuclear organelle associated protein 6)
- HYPK (huntingtin interacting protein K)
- LSM1 (LSM1 homolog, mRNA degradation associated)
- RABEP1 (rabaptin, RAB GTPase binding effector protein 1)
- ATP5PF (ATP synthase peripheral stalk subunit F6)
- YAP1 (Yes1 associated transcriptional regulator)
- KHNYN (KH and NYN domain containing)
- PPP1R13B (protein phosphatase 1 regulatory subunit 13B)
- LSM3 (LSM3 homolog, U6 small nuclear RNA and mRNA degradation associated)
- GATC (glutamyl-tRNA amidotransferase subunit C)
- CELSR2 (cadherin EGF LAG seven-pass G-type receptor 2)
- TPM4 (tropomyosin 4)
- BAIAP2 (BAR/IMD domain containing adaptor protein 2)
- TMSB10 (thymosin beta 10)
- GLRX5 (glutaredoxin 5)
- UBE2E2 (ubiquitin conjugating enzyme E2 E2)
- IP6K1 (inositol hexakisphosphate kinase 1)
- NUP62 (nucleoporin 62)
- MAP4K4 (mitogen-activated protein kinase kinase kinase kinase 4)
- BCAS2 (BCAS2 pre-mRNA processing factor)
- GTSF1 (gametocyte specific factor 1)
- CALB2 (calbindin 2)
- HGH1 (HGH1 cochaperone)
- CLTB (clathrin light chain B)
- DCTN2 (dynactin subunit 2)
- MAP3K9 (mitogen-activated protein kinase kinase kinase 9)
- PEA15 (proliferation and apoptosis adaptor protein 15)
- TBC1D30 (TBC1 domain family member 30)
- NFU1 (NFU1 iron-sulfur cluster scaffold)
- PIH1D1 (PIH1 domain containing 1)
- TPM3 (tropomyosin 3)
- RBPJL (recombination signal binding protein for immunoglobulin kappa J region like)
- ABLIM2 (actin binding LIM protein family member 2)
- GRAMD1A (GRAM domain containing 1A)
- DTNA (dystrobrevin alpha)
- BLOC1S3 (biogenesis of lysosomal organelles complex 1 subunit 3)
- RNASEH2C (ribonuclease H2 subunit C)
- MTPN (myotrophin)
- GPN2 (GPN-loop GTPase 2)
- NUCB2 (nucleobindin 2)
- NUCB1 (nucleobindin 1)
- GINS4 (GINS complex subunit 4)
- FAM133A (family with sequence similarity 133 member A)

Low expression (100):
SETD5 EPDR1 STK36 PTPRD SLC17A5 PHYH SNTA1 KLHL18 MINDY2 SPHK2 LIPE USP45 ARHGAP23 SLC26A2 ZRSR2 SLC2A3 ZDHHC2 TCP11L1 JOSD1 RAD9A FAR2 RFXAP SREBF1 LAMA3 ONECUT2
RIN3 TM7SF3 TM7SF2 OTUB2 PARP9 CDA FBXL8 DGKD SNRK NDFIP2 PCSK5 PKD2 RGL3 TIMM8A LDAF1 BRCA2 APOBEC3F CAPRIN2 MKRN1 TUT4 RAB6B TMEM263 KLF5 BAK1 TMT1A
FURIN SUPT3H HIPK1 PXMP4 FAM117A SUPT4H1 DNAAF9 HERPUD1 TMEM185B ZBTB41 ZNF460 LRP11 ANTXR1 PUSL1 GPATCH2L F8 COL14A1 VPS37C ARHGEF40 LAMC2 COL1A2 PRSS8 MEF2D KBTBD2 HSP90AA4P
PMS2 ALKBH5 STBD1 RALGAPA2 ZFYVE26 POP5 GPD1 AMDHD1 CSNK1A1L ALAD ZDHHC18 MACC1 NECTIN3 ZNF264 SIGIRR COMMD3-BMI1 MLH3 NIPSNAP3A COL6A6 METRN KLC1 KIF21B ELAC1 CACHD1 ABCC3

Gene set: Chlorsulfuron
Link: https://pubchem.ncbi.nlm.nih.gov/compound/47491
